ASXL1 (DataSet_03_394)
Homo sapiens, KnockTF

Method: differential expression after knockdown or knockout of a transcription factor or cofactor; direction is not given

Most changed genes, in the source's order (500):
ZNF736 TYW3 CRYZ HLA-DQA1 C1QL1 CXCL13 HOXD9 CNNM1 NPPB TRPC4 MAGEA12 RASA4 PTGDS ITIH5 RHO CD28 CXCL14 MYL3 PLA2G2A ALB MMP13 RBM46 LGR5 SLC7A10 IFI44L
WFDC2 TMEM176B TBC1D22B BLNK CYS1 IFI44 PLA2G5 CDH17 VTCN1 ART3 ADRA1D FPR3 HOXD11 GNAT1 CLIC2 ARHGAP20 UBD MYO3A COLEC10 DCN RGS11 DUOX2 S100A12 ATP1B4 C1R
BTLA XAF1 MYBL1 COL22A1 DNER ACY3 SPON2 CCL4L2 PAMR1 CCR7 SLC1A1 CLCNKB PROK1 LCN15 LY9 CCL3L1 DES NPY IGFBP3 TMEM176A CXCL11 STEAP4 CPLX3 HES5 OLFM4
KIF12 OGN LAMP3 NKAIN4 ARHGAP29 C2orf66 CCL13 PKD1L3 SIGLEC1 RXFP1 IGFBP6 HLA-DOA HOXB13 SERPINB2 KRT81 COL16A1 HSPA12A LAMA2 PKP1 ZC3H6 APCDD1 KCNK1 PLA2R1 KRT77 COL7A1
BTNL9 H4C3 COL9A1 COL6A6 TLR10 GPR156 SOD3 SACK1A PAPPA IDO1 MS4A7 OAS2 SPOCK1 ST8SIA2 CSAG1 NKX3-1 PRH2 CCL18 SAMD9L ZFP3 HSD3B1 P2RY14 DNAJB13 HSPB2 NANOG
HAND2 ERBB4 CYP4X1 SPATC1 SH2D4A GPRC5A SLC1A2 COXFA4L3 MASP1 RAI2 ABCG1 MAGEA6 PCDHA9 ALAS2 ARHGEF38 RNF182 CADM3 PRSS33 HAND1 MAGEA4 LAYN SRPX2 DIO3 HOXD10 NTN4
SYNPR SCIN FOXD1 GATA4 SPOCK3 CEACAM3 EFCAB9 F7 SHISA6 MYOM2 COL1A1 SLC30A2 PRR16 CRYAB CCL28 RASL12 CSDC2 TCN1 COLEC11 DOK5 S1PR3 DQX1 LIF CLEC17A PDCD1
NPAS2 CLDN11 F10 GREM2 N4BP2L1 RNF144B ACOT6 CFTR VSTM2L ACTA1 VSIG4 FCGR2B HLA-DRA FMO1 ETV7 NIBAN3 GLRB CPZ COL5A1 HLA-DPA1 CAMK2N1 HLA-DMB LUM NGFR ACKR5
POSTN DLK1 CCR6 C1QTNF1 RANBP3L FRZB CA5A SRPX SLAMF9 TMEM54 MFAP4 ABHD6 TDRD9 SLC6A15 IL18RAP CLIC6 PITX2 TECRL COL3A1 KLHL10 KLHL33 BIRC7 FHAD1 RHBDF1 CD40LG
PNMA3 TNFSF13B GLOD5 CDH13 ENTREP1 LIX1 EGFLAM SLC22A3 HSD11B1 PRSS16 CEACAM4 SLC12A3 MSLN MCHR1 FAM162B TRPM6 DMRTA1 IHH TRPV4 GATM ALOX15B EGFL6 DKK3 HPN NTRK3
GABRP GDPD4 PAH TDRD6 HMGCS2 CAPN6 ELOVL2 FMN2 NTF4 TSLP CX3CR1 SYT13 UNC13C USH1G RTP4 RCVRN PGA5 HNF1B FOXH1 ZNF610 BGN SV2C FAIM2 CLXN EBF4
SRRM3 UGT3A1 TRPC3 CLIC3 TNNT3 CCL17 KRT2 NUDT10 FBLN5 CDYL2 C11orf96 KIF1A H3C1 FCGBP CHIT1 CPM ACTC1 GRIK2 COL1A2 ICOS PROK2 CMTM1 CA12 SHISA4 TNFRSF11B
KCNH8 IL32 GPIHBP1 ARHGEF25 CCDC3 CD207 TOX2 ZNF572 KLHDC1 ADAM12 LILRB1 CD1E CITED4 MATN3 WFIKKN2 ADAM8 MADCAM1 TNFSF8 HLA-DRB5 COPZ2 RERG PCDHA5 SLC5A12 CCKBR KCNK3
CD22 ZNF280D TUBAL3 EGR2 SYT1 C6orf132 SUSD4 CADM2 SGCE TLR8 CYGB ADAMTS1 SULT2B1 MOG CA9 CRTAC1 HLA-DQB1 ADSS1 LY6H SLC44A3 CD300E PID1 HSD17B2 CDHR1 PROX2
TRIM22 COL6A1 RBM11 TM4SF1 NGF PLEKHN1 COL6A2 CD3G S100A14 AREG SCT FAM174B CTHRC1 STMN2 HLA-DRB1 TMOD2 COL14A1 SAMD11 PRRX2 SLC6A16 EGFR CAV2 SEMA3C S100A16 CC2D2B
CIITA RUNX2 COL6A3 FGF7 CABP4 UCN2 DMKN ADRA2A CDH18 C2orf72 TGFB3 S100P RUFY4 SCN4B CDH22 PDPN C9orf43 FMOD TXLNB ADAM28 MAGEB2 ZNF793 LAMC3 ADAMTSL1 GPR27
WFDC1 BCL11A CRHBP IGF2 COBL DPEP2 RAPGEF4 ARHGEF5 NLRP1 ABCA8 WFDC3 ASTL LOXL4 PTPRN HOXD13 CYP39A1 PRICKLE2 TGFBR3 SYTL3 DHX58 SPATA8 ANKRD24 SNAI2 MAGEA3 ABTB3
GPR88 OSMR PCLO UGT3A2 HHLA2 CRISPLD2 ZNF157 ASPG ACTL8 RBP7 COL4A2 PDLIM3 C1S RHOD GUCA1A CHPF BNIPL PPP1R1B ACTN2 GAP43 PABPN1L AURKC TTLL9 SPARC MIXL1
HTRA1 CLEC12A FOLR1 DRD4 SLC8A1 TMEM92 HTRA3 TMEM45B WNT11 OASL AQP2 CTNND2 ADAMTS2 PLEKHH2 PILRA SEMA5B CILP2 GALNT4 MEIS3 RHBDL1 STXBP6 ZFP57 SLC30A4 GFPT2 SCGB3A1
SLC39A2 S100A9 CNTFR CCR3 SLC24A2 TAX1BP3 NPY5R TLCD3B CD72 ITGA1 GIMAP1 HHIPL1 XCL1 ZNF546 RNASE6 PTGES BCAS1 GLIS3 IL11 SLC44A4 CCL3 CLDN6 DKK1 ENTPD3 CLCNKA
